BRD-K64800655_PHA-793887_HEPG2_24_h_1.11_um
Homo sapiens, Harmonizome dataset LINCS L1000 CMAP Signatures of Differentially Expressed Genes for Small Molecules

Set type: small molecule perturbation
Association: gene-small molecule associations by differential expression of gene following small molecule perturbation
Measurement: gene expression by L1000 assay

Increased expression (53):
1060P11.3, AAK1, ABCG1, BEX3, CCND2, CD58, CD59, CDH1, CERS6, CHRDL1, DAB2, DHRS2, EGFL6, FOLR1, GATA3, GOLGA8A, GPC3, GSTM3, H1-2, H2AC6, H2BC12, H2BC12L, H2BC5, HACD1, ICAM1,
INPP1, ITGA6, ITM2A, LDOC1, LRP10, MYO1B, NR4A2, PDZD2, PECAM1, PHLDA2, RBP4, RPL27A, RPS11, S100A9, SATB1, SERPINA1, SLC2A3, SLC39A6, SPATS2L, SPINK2, TFAP2A, TGFBR3, TMT1A, TNFSF4, TSPAN13,
TSPAN3, VCL, WLS

Decreased expression (94):
SNRPB, CDC6, CCNE2, POLE2, TMPO, EREG, LMNB1, BMP4, CALB1, TMSB15A, MCM4, SPC25, EYA2, MARCKSL1, KRT15, TYMS, AUTS2, PLK1, STMN1, PNMA2, LRRC17, MKI67, SPP1, CEP55, HMGB3,
SPARC, GINS1, GRB14, CIT, BRCA1, COL1A1, ASPM, KIF20A, TRMT5, MSH2, KIF11, GPM6A, PTGDS, RFC5, SRSF3, GRIA2, SCRG1, RGS13, PCLAF, ENPP2, HMGB2, ELF5, SMC4, PCNA, CEACAM5,
AURKA, MAD2L1, CRLF1, NEK2, CDK1, MCM6, ELANE, MALL, MCM5, PRTN3, SALL1, PPP2R3C, BANF1, GINS2, MSLN, CCNA2, FEN1, PUF60, CDC25B, FBXO5, COL1A2, INPP4B, TTK, YKT6, KLK11,
DEPTOR, MCM7, DLGAP5, KLK10, BIRC5, PTMA, SLC47A1, MYLK, RFC3, PCP4, BIK, DTL, H2AX, UBE2C, CHEK2, BUB1, TOP2A, CP, HMGB1
